Organism: Homo sapiens
Source: Enrichr library RNA-Seq Disease Gene and Drug Signatures from GEO
Set type: genes differentially expressed between conditions of a GEO RNA-seq study
Resource: http://www.ncbi.nlm.nih.gov/geo/

Up-regulated or higher (497):
TMEM47, SH3D19, CYBRD1, ERBB3, CIC, MT-ATP6, RPS4X, ABCC2, CADM4, TGOLN2, SHISA5, DAG1, FTL, LAMP2, USP22, SCARB1, CORO1C, TRAM1, ACADVL, PLXNB3, RNF144A, SQSTM1, SRP14, SCARB2, CD9,
MMP2, SERINC1, ANXA5, MARCKS, CAV1, MGAT4B, TXNIP, INPPL1, PCOLCE, DDX17, SPP1, NOP53, MAN2C1, HLA-B, GNG12, NCSTN, PTEN, CHPF, TTC3, ATN1, CS, DKK3, HLA-E, QKI, AGRN,
HPGD, VPS37B, ARL6IP5, TLN1, RHOBTB3, TSC2, LAMB2, IGFBP4, MRC2, CCNG1, SLC6A6, IMPDH2, ATP6AP2, COL5A2, NNT, CLIP4, MXD4, RAB13, NBR1, PTPRS, FRMD6, TBC1D9B, CC2D1B, GNPTAB, SHC1,
ATP1B1, GABARAP, SYT11, EXOC7, CTSK, GNB2, CDKN2C, ARLN, CHMP3, GNPDA1, ITM2B, CLCN7, PCDH10, ANGPTL7, EEIG1, COL9A3, PMP22, SDCBP, TNS2, SLFN5, PYGL, CUL7, VEGFB, SLC44A2, TSPAN11,
PSAP, NRP2, DIP2B, EXTL1, STON1, NUDT4, CTNNA1, CTSA, HLA-DQB1, TPP1, HLA-DPA1, TRIM2, PLEKHM2, APP, GAB2, CTTN, CD44, TLE5, GRINA, FLT1, CTSF, RDX, CAPG, MMP14, SPTBN1,
SCD, RPL31, ZKSCAN1, MXI1, LIMA1, QDPR, SLC23A2, ERBB2, ARHGEF37, FKBP10, LENG8, NIBAN1, ADAM23, SOX4, HLA-DRB4, PRRC2B, CALU, EEF1A1, ITGA2, KIF13A, DDR1, VAT1, ABHD14B, FBN1, LRP10,
METRN, TMEM59, STAT3, ZSWIM8, RAB7A, MT-ND4L, IGF2R, PRSS23, MAGED1, LGR4, GSTK1, CERT1, WBP1, LPGAT1, CNN3, SPON2, SLC44A1, UAP1L1, PBXIP1, MIMS2, ARHGEF12, CHMP2A, CCN3, PRELP, LAMB1,
OS9, PKD2, ETS1, AHRR, RPS27, HPS1, PRKD3, DAZAP2, MLEC, HLA-DPB1, ARPC1B, ITM2C, MAF, USP34, HEXB, SEMA3C, DPP7, SIDT2, DHRS3, TMEM229B, PABPC1, MR1, F2RL2, TBC1D5, IGFBP7,
MCC, MT-ATP8, HLA-DRA, GDE1, PRCP, RHOQ, SLC1A4, TMBIM6, SESN3, NREP, LRP1, PCBP2, EIF3F, ERAP1, INPP4B, PCDH7, MT-CO2, NFE2L1, IRS2, MAGED2, TAB3, CNP, CORO1B, PDE1C, ZNF358,
MT-CYB, ABHD2, ARMC9, FAM234A, VGLL4, PLXNB2, JUN, PRKCD, TKT, AHNAK, FKBP9, ITPK1, GAA, MTRNR2L12, FGF1, KIAA0319L, IRF2BP2, HLA-DOA, COPA, IPO8, BMF, PLP1, TPT1, ENPP2, IGBP1,
MARVELD1, LSAMP, LOXL3, RPL13, ACP5, UBXN6, CD63, CNTNAP1, MMP17, SPARC, SAT1, ASAH1, EIF4A2, LYST, CCNL2, HSPG2, CDC50A, PLD3, MTOR, APH1A, SCPEP1, GRN, SIPA1L2, ANXA2, SERPINF1,
HIBADH, TTYH3, CDH2, RGL2, ATP8B2, SECTM1, MAP3K11, FTH1, ZMAT3, MAP4, CTDSP2, TENM3, GPNMB, SYNM, ORAI3, SRM, CNPY2, EIF4B, RPL28, CALCOCO1, TGFBR2, EFCAB14, CELSR2, NAGLU, CSRP1,
PCSK6, LAMP1, CILK1, CLSTN1, TRIM9, SMPD1, TRAK1, NID1, DDR2, MCAM, RNF130, VPS41, NAP1L1, GPAA1, GBA1, KIAA0930, MAN2A2, ERGIC3, ZC3H11A, COL16A1, TMEM132A, HADHB, FLOT1, STAT6, MTRNR2L1,
KIAA1549L, QARS, MAP4K4, ECM1, HYCC1, ELF1, MMP15, PRNP, ANKRD28, COL27A1, TAX1BP1, STUB1, GLMP, LZTS1, HLA-DMA, MYL6, SLC6A8, SORBS2, PRAF2, DNASE2, TGFBI, HLA-DQA1, ANAPC5, TRIM4, ADGRG6,
SVIL, AP000769, IFI16, GNS, LPCAT2, GNG2, SERINC3, VPS39, BACE1, M6PR, SUMF2, ROBO1, MT-ND5, KAT2B, ALCAM, NFATC2, CD59, CRYL1, THBS1, SLC35B2, MAN2B2, FKBP1A, COL8A1, ST13, LAMC1,
PDE4DIP, CADM1, CCDC9B, OSBPL1A, TSPAN3, TBX2, B2M, GDF11, TNS3, CRTAP, GALNT2, OGT, DCT, CAPN1, MAPK8IP3, CLIP3, TMEM123, TMED10, ADD3, SLC4A2, SGSM3, H6PD, NAT14, ATP6AP1, SOX10,
SHTN1, PTPRZ1, TIMP2, LAMA5, SND1, CDH19, C5orf24, ANK3, ADGRG1, ENAH, HEXA, EID1, MEGF8, CLCN3, AC010970, ADAM10, UBE2H, FREM2, LGALS3BP, ZEB2, SELENON, COL6A1, TOMM7, CD109, MAVS,
RACK1, MITF, SCP2, CD74, HLA-C, CD99L2, MMP24OS, SLC16A4, MARCKSL1, TAPBP, MT-ND1, IFITM3, NPEPPS, DLGAP4, STARD13, RPL11, HLA-DRB1, PLK2, MFSD12, ANTXR1, SASH1, MAN1B1, CAT, MT-ND4, HLA-A,
C1orf198, PTPRA, SORT1, MAN2B1, MGP, SHISA4, OAF, MT-ND6, PLXNB1, TUBA1A, EEF2, MTRNR2L8, P2RX7, CTSD, COL6A2, NFIX, SEMA3E, NUCB1, AP2B1, OLFML2A, FKBP8, ANXA4, RNF213, SPTAN1, GAS7,
S100A10, C5orf15, PCDHGC3, TAX1BP3, AP2A1, TP53I3, MVP, TP53INP2, MGAM2, EMILIN1, MT-ND2, TM9SF2, CLIC4, SFXN3, GPC6, CFI, HMG20B, PLTP, GRIK2, MOXD1, CALR, KLF9

Down-regulated or lower (498):
H2AZ1, ACSL3, FAM3C, NOLC1, DDX5, WDR3, PTP4A1, CNBP, RPS14, ASPM, RPL9P8, NBPF14, RPL18A, HSP90AA1, TRA2B, SRSF2, U2AF2, EIF3C, PCNA, RPS10, MYO1E, RPS15A, DHCR24, RPL32, MCL1,
IQGAP3, SRSF1, PTGES3, RPL24, AHCTF1, FEN1, RP11-572P18, RUVBL2, HIPK2, TRIB2, SERBP1, TYMS, IL24, SSRP1, TSR1, HMGN2, RPS5, ANP32B, PYGB, DDX1, HNRNPM, KIF11, SLC7A1, GPR153, EEF1B2,
ITGA3, RPS27A, MAD2L1, HMGB1, CDCA5, GSTP1, PPIA, TRIM28, ATP2B1, TUBB4B, KIF2C, ERCC1, CDC20, CMTM7, HNRNPA2B1, NHP2, RPL19, COL4A2, HMGA2, DDX21, CEMIP2, ITGA6, CFL1, RBMX, PRKDC,
ACLY, NDC1, MTAP, UQCRH, DHX15, SOX5, ARHGDIA, HEATR1, CTSC, ATAD2, INHBA, S100A6, BUB3, ETF1, HNRNPR, MDH2, GSPT1, RPS16, ADRM1, EBNA1BP2, FBL, SLC5A3, HPCAL1, IPO7, CCT5,
YBX1, NCAPD3, NIBAN2, HNRNPA1, MYBBP1A, ARF1, ALDOA, PGAM1, ATP9A, CHCHD2, RPL23AP42, NUP205, RFC3, WWTR1, TIMP3, EIF2S2, CDK1, TM4SF1, GNAS, CSE1L, RPS23, MACROH2A1, XRCC5, PRDX1, SLC7A5,
ACTG1, PPM1G, RCAN1, SH2B3, HNRNPF, SMARCC1, BUB1B, LDHA, TAGLN2, CCT7, ACOT7, UHRF1, DKC1, CCT6A, RPSA, LY6E, PSMC3, CSPG4, TOMM5, CCNB1, SNX5, RRM2, NSUN2, FKBP4, CEMIP,
NACC1, PARP1, NCAPG, RPL41, DDX46, IPO5, SF3A3, NUDC, MYBL2, FSCN1, PSME3, GSK3B, DUSP6, SRSF6, MKI67, AKAP12, RPL23A, MIF, NAA50, TXN, MCM7, TOMM40, LDLR, PHC2, GRAMD1B,
NASP, NPAS2, RANGAP1, RNPS1, NCAPD2, IER3, DHX9, ACTN1, RPL21, ANLN, FAM20C, POMP, RPL6, PSMB4, RASSF8, ATP5F1E, ANP32E, TBC1D4, ERRFI1, RANBP1, FASN, HSPA8, PSMA7, HMGA1, MCM2,
NACA, SFT2D2, RPL8, PLEC, CCT3, PTMA, DDB1, DUSP4, DCBLD2, FXYD5, S100A16, KIF23, RPL3, SMS, TGFA, RPL14, GNL3, RPS24, H3-3B, S100A13, DDX39A, RAD21, TPX2, RCC1, RPS3,
VIM, SF1, CCT4, YWHAG, TNC, XPOT, EIF3I, KCNN4, HSP90B1, CCT2, ARNT2, CDC37, HSPH1, PFN1, RBM3, SRSF7, EPHA2, RPL5, MCM3, SLCO4A1, PRRX1, GTPBP4, CTPS1, YWHAE, HNRNPL,
SLC43A3, RPS3A, EIF4EBP1, UBE2N, NME1, TACC3, LMNB2, PRMT1, RSL1D1, PTBP1, CDK2AP1, KPNA2, NOP56, RAD23B, TINAGL1, LRRC59, GNE, CCT8, ITPRIP, GAPDH, NT5E, BCLAF1, ETV5, XPO1, C19orf48P,
PFDN2, LDHB, RPS21, STRAP, PRC1, SNTB2, CENPF, FLNA, MTHFD2, HNRNPU, TSPAN14, RRP12, SF3B3, PRELID3B, UBE2S, NOC2L, DDX3X, FST, UBE2C, ZBTB38, HSPD1, PHF19, CBX3, FUS, PXN,
HAPLN1, STMN1, CD55, EIF6, SLC25A5, PA2G4, TSPAN13, MOK, EIF1AX, TMSB10, RPS26, EIF3B, STIP1, PUM3, ILF2, TUBB, KIF22, TXNRD1, RPL17, METAP2, RPL27, PSMC4, PSIP1, TMX4, CDC6,
NUCKS1, SNRNP200, SNRPD2, RPLP0, HNRNPDL, RACGAP1, PIM3, TFAP2C, PRKCSH, RBPJ, SMC4, IGFBP3, TRAF1, LMNA, PRPF19, SFPQ, EIF3A, U2SURP, SNRPB2, BZW1, DYNLT3, PSMD11, SLC38A1, ATP5F1B, LOXL4,
TRAP1, ARHGAP11A, GPRC5A, HSPA4, TUBA1B, SNX8, SYTL5, HMGB2, SNRPE, NSD2, ITGB3, MAT2A, RRM1, PKM, PPP1R14B, UBA52, HNRNPH1, EIF4A1, RARS1, ABHD17C, NR4A1, CALM2, PCBP1, TIMP1, TFRC,
RPL22L1, SET, SYNCRIP, EIF1, TPM3, HDGF, PLK1, MYOF, MAGEA4, TMPO, FARSA, NOL6, SFRP1, INPP5F, SH3BGRL3, MOSMO, RPL26, TUBA1C, DEK, ITPR3, PHB2, MT2A, HSP90AB1, VDAC1, DNMT1,
C1QBP, TOP1, RAN, EIF4H, ANXA1, S100A11, BCAP31, H2AX, HNRNPC, HNRNPK, SMARCA4, ILF3, SRSF3, SF3B2, G3BP1, TCP1, ACTB, CACYBP, EIF4G1, NOP58, SSH1, ETV4, MCM4, EIF4G2, COTL1,
LRATD2, NPM1, PGK1, NME2, ALDH1A3, CKS1B, TPI1, NES, RPL10A, PHLDA1, CKAP5, TNFRSF12A, SMC1A, PTTG1, RPS6KA3, NUCLEOLIN, TCOF1, SNRPB, LRP8, XRCC6, FOXM1, HNRNPD, RPS6, EEF1G, HNRNPA3,
SPAG5, IL13RA2, GPATCH4, KHSRP, TOP2A, RPL35, RBM8A, RPL7, EIF5A, FOSL1, NUSAP1, KARS1, KRT18, RPL13A, VGF, VARS1, LMNB1, SPRY2, PRKAR1A, RPS20, SLC26A2, MOCOS, GART, HNRNPAB, PLIN2,
PRPF8, UBA2, RTN4, RPS17, UBQLN1, ENO1, HSPA9, TFDP1, PAICS, IRAK1, ACTN4, NQO1, FANCI, TNPO1, UBALD2, SLC20A1, BRIX1, SPRY4, RPS7, CCND1, UBB, SUPT16H, KPNB1

Set: Vemurafenib A375 48hr-0.1uM GSE64741
Study: GSE64741
